Organism: Homo sapiens
Source: Enrichr library LINCS L1000 Chem Pert
Set type: genes differentially expressed after treatment with a drug or compound
Resource: https://clue.io/

Up-regulated or higher (160):
ABCA6, ABHD6, ABI2, ACD, AFF1, AKT1, ALG6, AOX1, APOE, ARID4B, ARPC2, ARSD, ATP6V0A1, ATP6V0C, B9D1, BIN3-IT1, BTBD7, C5, CAST, CCDC30, CCDC91, CDC14A, CDC42, CDKN2D, CEP104,
CHML, COPS7B, COPS8, CYP1A2, CYP2E1, DCAF11, DECR2, DNAJC6, DNMT1, DPF2, EPHX2, ETF1, FBXO24, FGFR4, GAPDH, GCLC, GJB3, HACL2, HMBS, HUNK, HUS1, IDH1, IDH3A, IFI44L, IFT122,
IFT74, IGHM, IGSF3, IL12A, IL16, IL17RC, IL22RA1, IL27RA, INO80B, INPP5B, INTS9, ITGA2B, ITGB4, ITPK1, ITPR1, JAG2, KAZALD1, KCND3, KCNJ13, KCNK5, KCNQ2, KDM4A, KDM6A, KIAA0509, KRT10,
KRT31, LAMC3, LAMP1, LHCGR, LIMCH1, MACO1, MAP2K2, MCTP1, MEAK7, MEIS3P1, MOG, MPP3, MRM1, MT1G, MTMR7, MYOZ2, MZF1, NAV2, NBR1, NCR1, NCR3, NEUROD6, NPAS2, NPBWR2, NPEPL1,
NPR2, NPRL3, NR0B1, NR0B2, NR4A3, NRIP2, NRIP3, OAT, OGFRL1, OR10J1, OSBPL7, P2RY13, P2RY14, P2RY2, PCLAF, PGAM1, PGGHG, PGRMC1, PIGF, PKLR, PLXNA1, PPP1R14B, PPP2R5D, PRKCI, PROS1,
PRR14, PTGDR, PYCR3, RBCK1, REEP4, RELB, RFPL2, RPL18, RPS6KB1, RREB1, SFRP1, SHTN1, SIKE1, SLC22A1, SLC29A1, SLC3A2, SOS2, SRC, SSTR3, SYNRG, SYTL2, TADA3, TAF6, TAPBPL, TCP11L1,
TCTN1, TDRD3, TJAP1, TRPM3, WASHC3, XBP1, XIST, XK, ZBTB24, ZNF768

Down-regulated or lower (42):
- AMDHD2 (amidohydrolase domain containing 2)
- ANKRD36BP2 (ankyrin repeat domain 36B pseudogene 2)
- ANKRD55 (ankyrin repeat domain 55)
- AP1M2 (adaptor related protein complex 1 subunit mu 2)
- AP3D1 (adaptor related protein complex 3 subunit delta 1)
- ARRB2 (arrestin beta 2)
- ASIC2 (acid sensing ion channel subunit 2)
- ATF4 (activating transcription factor 4)
- ATXN3 (ataxin 3)
- BABAM2 (BRISC and BRCA1 A complex member 2)
- BAHCC1 (BAH domain and coiled-coil containing 1)
- BBS4 (Bardet-Biedl syndrome 4)
- BTC (betacellulin)
- CASP2 (caspase 2)
- CCNF (cyclin F)
- CDKN2A (cyclin dependent kinase inhibitor 2A)
- CENPM (centromere protein M)
- CENPS (centromere protein S)
- CFLAR (CASP8 and FADD like apoptosis regulator)
- CLINT1 (clathrin interactor 1)
- CREM (cAMP responsive element modulator)
- CTBP2 (C-terminal binding protein 2)
- DNASE1L1 (deoxyribonuclease 1 like 1)
- DSP (desmoplakin)
- EIF5B (eukaryotic translation initiation factor 5B)
- ELK4 (ETS transcription factor ELK4)
- ESS2 (ess-2 spliceosome associated protein)
- FBRS (fibrosin)
- FDFT1 (farnesyl-diphosphate farnesyltransferase 1)
- GREM2 (gremlin 2, DAN family BMP antagonist)
- HADHB (hydroxyacyl-CoA dehydrogenase trifunctional multienzyme complex subunit beta)
- HBB (hemoglobin subunit beta)
- HCG4 (HLA complex group 4)
- HEATR1 (HEAT repeat containing 1)
- HEG1 (heart development protein with EGF like domains 1)
- NRIP1 (nuclear receptor interacting protein 1)
- PUM2 (pumilio RNA binding family member 2)
- RFX5 (regulatory factor X5)
- SH3BP5 (SH3 domain binding protein 5)
- SZRD1 (SUZ RNA binding domain containing 1)
- TMCO1 (transmembrane and coiled-coil domains 1)
- USP14 (ubiquitin specific peptidase 14)

Gene list: CPC006 HCC15 6H-BRD-K53903639-80.0
